LPS Astrocyte GSE75246
Mus musculus, Enrichr library RNA-Seq Disease Gene and Drug Signatures from GEO

Study: GSE75246
Set type: genes differentially expressed between conditions of a GEO RNA-seq study
Resource: http://www.ncbi.nlm.nih.gov/geo/

Up-regulated or higher (497):
Akap12, Rsad2, Far1, Mprip, F830016B08Rik, H2-K1, Rasa3, Osmr, Arhgef4, Tor1aip2, Atp11a, Gm5970, Flna, Hif3a, Birc6, Arhgef10, Cxcl10, Abcb1b, Rbl2, Gphn, Caprin1, Apod, GM10800, Herc6, Ilf2,
Ndst1, Akap13, Tcp1, Slc1a3, Ilk, Cwf19l2, Ubr1, Pdpn, Dst, Vcan, Dbndd2, Lpp, Msmo1, Nlrc5, Fcgr2b, Elavl1, Rev3l, Man1a, Pik3c2a, Snrnp200, Dennd3, Slc7a8, Sorbs1, Angptl4, Rhbdf1,
Sf3b1, Itpr1, Clcf1, Chl1, Eef1a1, Slc7a2, Pnpla2, Tmem87a, Rgl1, Tifa, Irgm1, Tap2, Lrrc8c, Kdm3a, BC005537, Wdfy3, Eif3a, Trim21, Aox1, Oga, Ube2d3, Hipk3, Cnot6, Msn, Otud4,
Mpdz, Eftud2, Slc1a4, Azin1, Morc2a, Irgm2, Akt3, Arrdc3, Xaf1, Tbxas1, Trim56, Slc5a3, Chd2, Brwd1, Lypla2, Rsrp1, Nup155, Ctsb, Helz2, Aff4, Lrrc58, GM21738, Eprs1, Gbp2, Nipbl,
Sbno2, Mapk1, Syde1, Gbp9, Sdc4, C4b, Insr, Tcf12, Apobec3, GM10718, Irf9, Cp, Rbpj, Htt, Gm29216, Actb, Bmp1, Ip6k2, Hcfc1, Ptx3, Mast2, Eif2ak2, Ulk1, Usp24, Ranbp2,
GM10721, Med13, Senp1, Ahnak, Ccl2, Gm21769, Hps3, Gbp3, Plce1, Trim12a, Cd109, Nucleolin, H2-Q4, Arid5a, Phc3, Lamp2, Nin, Slc3a2, Anapc1, Birc2, Gfap, Cdk12, Serinc3, Pdzd2, Tfcp2l1,
Synpo, Tmbim1, Ybx3, Ccnl1, Slc16a1, Ankrd28, Slc4a8, Fyco1, Ccn1, Gbp7, Dnaaf19, Mtrnr2l7, Kctd1, Tle3, Map3k14, Kcnq3, Nol10, Camkk2, 4930523C07Rik, Srsf10, Abca1, Nek6, Nfkbiz, Vps13b, Stxbp5,
Pik3r1, Phf20l1, Gab2, Gna13, Tmod2, Dnajc13, Ubr3, Kdm5a, Hivep2, Etv6, Uba7, Gbp10, Lcn2, Oasl2, Shisa6, Tgm1, Pard3b, Cecr2, Ddx5, H2-D1, Slc10a6, Nras, Thrap3, GM10801, Map1lc3b,
Noct, Gjb6, Trp53inp1, Itprid2, Tasor2, Bltp1, Asap2, Trafd1, Col5a3, Phf24, Parp3, Gbp5, Ggta1, Cebpd, H2-Q7, Tnfrsf1a, Ptprj, Fam107a, mt-Atp6, Egfr, Fstl1, Nfasc, Rusc2, Mark3, Trpm3,
Plin4, Sp4, Rbm33, GM10717, Ntrk3, Ddb1, Aff1, Mtdh, Slc6a20b, Aldh1l1, Tuba1a, Eif4a2, Il6st, Clic4, Tbp, Zbed6, Il17ra, Dmxl1, Ano6, Xrn1, Erbin, Fnbp4, Ifi47, Flnc, Gls,
Tns2, Rb1cc1, Mbnl2, Wasf2, Acsl3, Btbd7, Per1, Mkln1, Dnajc1, Sbf1, Dhx15, Zfp655, A2m, Gcnt2, Smc1a, Cpe, Usp53, Cd274, Nxpe3, Clip3, Zc3h7a, Slc39a14, Gpld1, Ptpn12, Samhd1,
Med13l, Rigi, Npas3, Ext2, Ccar1, Gbp4, Kcnt1, Mlxip, Amotl1, Susd6, Ctdsp2, Endod1, H2-T23, Timp1, Tsc22d3, Ankfy1, Ptbp2, Zfp46, Adamts20, Bod1l, Lrrc8a, Hipk1, Trim30d, Otud7b, Herc1,
Hnrnph1, Sik3, Dync2h1, Ascc3, Eif4g1, Las1l, Cflar, Fkbp5, Igf1r, Tubb2a, Txnip, Secisbp2l, Chst2, Kmt2b, Serping1, Wdr26, Spata13, Galnt15, Lrig1, Atrnl1, Cchcr1, Ddx3x, Atp13a3, Cramp1, Rnf144a,
Tlr3, Csmd2, Rbms1, Ibtk, Cyfip1, Pttg1ip, Kdm7a, Lama5, Rbm39, Itih5, Prkcd, Ampd3, Sox4, Crispld2, Rlim, Prune2, Cd44, Tap1, Ctsl, Aqp4, Sparc, Mt1, Rhou, Rbm26, Erdr1x,
Nsd2, Parp12, Prex2, Plekhg1, Gm4841, Snx10, Tpp2, Syt11, Sbno1, Camk2d, Exoc1, Kremen1, mt-Nd1, Muc1, Dcp2, Tle1, Ice1, Slc43a3, Ski, Slc43a2, St6galnac5, Stat2, Trip12, Pabpc1, Tapbp,
Slc41a1, Rc3h2, Gfpt2, Parp9, Trim30a, Csnk1a1, Mdga2, Icam1, GM11168, Ddx60, Rnf213, Mx2, Utp20, Dync1h1, Pappa, Map2k7, Aspg, Pros1, Ifit3, Cpne8, Il1r1, Slfn8, Tut7, Stat1, Adamts1,
Serpina3n, Sbf2, Psme4, Zfp36, Mcc, Pde4b, Bcat1, Lrp1, Tead1, Fgf2, Stat3, Sec16a, Trip11, Adar, Mt2, Bmpr2, Irs2, Snx33, Slc20a1, Parp14, Rasa2, GM10719, Fry, Vwa5a, Tpm3,
Slitrk5, Cic, mt-Co1, Ifit1, Hectd1, Tnpo1, Shisa5, Iigp1c, Cadps, GM10722, Dop1a, Setd7, Camk2n1, Dennd4a, Tnik, Ldlr, Sun2, Numbl, Csf1, Parp10, Mcl1, Sidt2, Cnn3, Cdc42bpa, Arhgef2,
Lamc1, Mid1, Akap9, Asap3, Flot1, Mxd4, Efr3b, Sulf1, Fasn, Iigp1, Tub, Zkscan1, Pigt, Tgoln1, Dennd4c, Timp4, Lgals3bp, Col4a1, Sacs, Pex5l, Braf, Agap1, Resf1, Crebrf, Gbp6,
Dcaf8, Midn, Plxnd1, Clu, Igtp, Ube2f, Nbeal1, Slc14a1, Ric3, Spon1, Rhoj, Cadm3, Ifih1, Znfx1, Dio2, Nfkb1, Eif4g2, Cherp, Smc5, B2m, D5Ertd579e, Map3k6

Down-regulated or lower (496):
Ptn, Gabbr1, AC182748, Slc7a10, Trps1, Npc1, Sash1, Pygb, Gm43960, Col11a2, Aplp2, Agl, Cluh, Sema4a, Ptprd, Anks1, Myo6, AI464131, Cntfr, Ptprz1, Snhg11, Lgi1, Nwd1, Pbx1, Msi2,
Strbp, Tmem72, Mtor, Fgfr2, Cd81, GM21962, Celsr1, Gabrb1, Itpr2, Gm38356, Ptprt, Mfge8, Fermt2, Per3, Pabpn1, Prrx1, Nat8f1, Fam53b, Spag9, Gramd1b, Snrnp70, Fam171b, Ttc14, Mras, Tmem63b,
Hdac5, Pclo, Timp3, Slc25a3, Hipk2, Kalrn, Dlgap1, Smarcc2, Zhx2, Srgap3, Fbrsl1, Gpc5, Gm42669, Slc15a2, Irak2, Abhd14b, Rgma, Eno1, Gm42857, Me3, Ophn1, Srsf11, Epha5, Myh6, U2surp,
mt-Cytb, Paqr7, Adcyap1r1, Ankrd11, Acot11, Rere, Grin2c, Tnrc6b, Sned1, Dock1, Arap1, Fam184b, Arglu1, Slc1a2, Ktn1, Akap8, Pi4ka, Dzip1l, Gdpd2, Ccdc88a, Dtna, Cttnbp2, Arrb1, R3hdm2, Cc2d2a,
Ocrl, Pag1, Lcat, Adam23, Tsc2, Gli3, Ston2, Itsn2, Tprkb, Csrp1, Asrgl1, GM21897, Adamts9, AC149090, Wscd1, Kcnj10, Vegfa, Gria2, Gm973, Ttyh1, Enah, Rbm25, Ncan, Phactr3, Dclk1,
Igsf8, Gucy2e, Auts2, Klhdc7a, Tenm3, Camk2g, Pitpnm2, Clip1, Prelp, Gstm1, Mertk, Prodh, Zfp229, Arhgap26, Trp53bp2, Zmynd8, Fam184a, Lonrf3, Arhgef19, Cmtm5, Tcf4, Glul, Prpf40b, Ddx17, Cux1,
Ckb, Paqr8, Coro2b, Arhgef12, Ntsr2, Zfp532, Fam13c, Kdm5b, Tnc, Ttc3, Apoe, Atp2b2, Kcna2, Acsbg1, Gprc5b, Slc39a12, Atxn2l, Srsf1, Atp1a2, Usp54, Nrxn1, Adgrb3, Zfp207, Disp3, Stx1b,
Ttyh3, Gpi1, Prrt2, Gprasp1, Stx4a, Atp13a4, Nopchap1, Appl2, Gm9964, Gcnt4, Tmcc1, Grk3, Snx32, Gli2, Sparcl1, Pcdh1, Ctnnd2, Fnbp1, Igsf11, Acin1, Bcan, Zeb1, Sltm, Nsmf, Abca2,
Itsn1, Ahcyl1, Hmg20a, Hnrnpu, Eps15, Frmd4a, Jpt2, Gm3755, Cbx5, Atf7, Igfbp5, Qki, Dock4, Kif1b, Kif1a, Dab1, Pcdh7, Gsap, Ankrd12, Clmn, Ppp2r5a, Slc4a4, Rfx4, Luc7l3, Fat3,
Pign, Slc6a1, Tanc2, Mfn1, S1pr1, Kif21b, Plcb3, Cst3, Ppp1r3c, Slc6a11, Slc7a11, Fgd4, Tpcn1, Map4, Rfx7, Dnmt3a, Ash1l, Hook3, Gpm6b, Soat1, Aplp1, Zhx3, Nfia, Prdm16, Gm17131,
Cfap74, Wwc1, Trak1, Pcdh10, Caskin1, Ccdc88c, Dnah7b, Ncor2, Abcc5, AC132444, Lama3, Kif21a, Dzip1, Csdc2, Serpine2, Gdi1, Syne1, Utrn, Rabep1, Gramd1a, Jam2, Nfib, Gm45038, Pdk2, Nlgn3,
Srrm2, mt-Nd2, Brd8, Plxnb1, Myo10, Prrc2c, Stxbp4, Ndrg2, Tspan9, Ank2, Sptbn1, Pnn, Dennd1a, Nav2, Adgrg1, Lama2, Gm42927, Fgfr3, Vwa8, Washc2, Map1a, Add1, Luzp2, Pld2, Slc6a6,
Apc, Inf2, Garem2, Mgll, Aldoc, Tnfrsf19, Itih3, 9930111J21Rik2, Slco1c1, Preb, Arhgef1, Kat6a, Slc30a10, Kat2a, Slc38a3, Gm37102, Trp53bp1, Clasp2, Tns3, Mmd2, Tmem44, Ddx46, Acsl6, Scd2, Tagln3,
Slc27a1, Stox2, Gja1, Akt2, Mical2, Sema6d, Smarca2, Kmt2a, Gpm6a, Utp14b, Ncam1, Ddhd1, Hsp90b1, Fus, Gtf2i, Ntrk2, mt-Nd4l, Leng8, Lhx2, Rb1, Spaca6, Eif4g3, Ica1l, Ncoa1, Farp1,
B3galt1, Rab3gap1, Tulp4, Kcnn2, Peg3, GM21750, Arhgap21, Tnrc6a, Dgkb, Glud1, Son, Phka1, Nckap5, Fam20a, Syngap1, Pias4, Gm5859, Rbm5, Hivep1, Slitrk2, Ppp1r9a, Dlg5, Trim9, Prex1, Srrm1,
Mapk8ip3, Zfhx4, Comt, Fads2, Ccdc93, Ogt, Pcdh9, Atrx, Prpf38b, Golga4, Lsamp, Daam2, Dmd, Ncor1, Negr1, Tmc7, Cpeb4, Hivep3, Sorl1, Cspg5, Emp2, Nedd4, Cadm1, Ntm, Dop1b,
Prpf4b, Atp1b2, Rorb, Fut9, Kmt2c, Caps2, Ppargc1a, Epb41l2, Tmem94, Kmt2e, Nxf1, Saa3, Fam193a, Zfp280d, Kcnk1, Erc1, Tet1, Mmachc, Sdccag8, Rgs7, Xylt1, Fam228a, Clcn2, Padi2, mt-Nd5,
Gm17132, Cspp1, Ylpm1, Chd9, Hmgn3, Nf1, Limch1, Pitpnc1, Notch1, Fmn2, Cyp2j9, Tpr, Plcg1, Cbs, Kat6b, Pxdn, Pou2f1, Ciz1, Gpr37l1, Psd2, Sirpa, Zmiz1, Tom1l2, Cdk5rap2, Gnao1,
Abr, Notch2, Snph, Ehbp1, Pnisr, Specc1, Phkg1, Fgd6, Ivd, Slc25a42, Tmem245, Tulp1, Sycp1, Lrp8, Hnrnpa2b1, Plcb1, Rsf1, Tspan7, Igdcc4, mt-Nd4, Zfhx2, Kidins220, Pla2g7, Phlpp1, Gmip,
Plpp3, Akap8l, 5730480H06Rik, Adgrl1, Vps13c, Dtx3, Sfxn5, Zbtb20, Gm42785, Grm3, Atxn2, Grin2b, Aifm3, Kcnn3, Dnajc21, Capn2, Mtss2, Zswim8, Dusp11, Gramd2b, Arhgap5
